# QA-87-NQ04_10uM

Organism: Homo sapiens
Source: Harmonizome dataset NIBR DRUG-seq U2OS MoA Box Gene Expression Profiles
Set type: drug perturbation
Association: gene-drug perturbation associations by differential expression of gene following drug perturbation
Measurement: gene expression by RNA-seq

Dose=10uM, 5-(Methylamino)-2-(naphthalen-1-yl)-1,3-oxazole-4-carbonitrile, ALOX15 gene inhibitor targeting ALOX15 (Novartis, 664510)

Increased expression (13):
ELOB, MT2A, RPL38, RPL37, RPL41, SNRPD2, RPS21, RPL31, UBL5, MT1E, FAU, RPL19, RPLP2

Decreased expression (2):
NFKBIA, COL1A1

Link: https://pubchem.ncbi.nlm.nih.gov/compound/664510
